Gene list: CPC013 HT29 6H-s1011-10.0
Species: Homo sapiens
Database: Enrichr library LINCS L1000 Chem Pert
Set type: genes differentially expressed after treatment with a drug or compound
Resource: https://clue.io/

Up-regulated or higher (29):
BTBD2, DSG2, STAT1, AASS, JUN, CASP10, TRIM13, CYP2W1, NOTCH1, ARHGEF3, ASRGL1, ERLIN1, CDH3, CDHR1, CCL25, SORBS3, ADCY2, FKBP1A, HSPH1, APOE, BABAM2, HSP90B1, PTK2B, GULP1, DICER1,
DCAF10, SNCA, ZNF586, ADH5

Down-regulated or lower (10):
NOS3, CPOX, CTNND1, CARD8, AAK1, PSMD10, PTPRC, AURKA, NRG1, HTR2C
